Gene set: CRCGN017_MCF10A.WT.HP_24H:L09
Species: Homo sapiens
Database: Harmonizome dataset Carcinogenome Chemical Perturbation Carcinogenicity Signatures
Description: acrylonitrile 12.7 um perturbation at 24 h in MCF10A.WT.HP (Carcinogenome)
Set type: small molecule perturbation
Association: gene-small molecule perturbation associations by differential expression of gene following small molecule perturbation
Measurement: gene expression by L1000 assay

Increased expression (23):
SPAG4, KIF5C, MAP7, GSTZ1, TBPL1, ZW10, CDH11, EIF3H, YBX2, EFHD1, CNRIP1, RASL11B, TCFL5, KNTC1, GHR, LEFTY2, MAP3K5, TBC1D31, TIMM22, ZCWPW1, S100PBP, FCHO1, GUCY1B1

Decreased expression (18):
KRT14, HMG20B, RPS6KA1, USP6NL, FPGS, HS2ST1, THAP11, CSK, ETFB, ACAA1, PCCB, MIA, G3BP1, CARMIL1, SUPT6H, OSBPL10, ERC1, MLEC
